# aztreonam-2282

Organism: Homo sapiens
Source: Harmonizome dataset CMAP Signatures of Differentially Expressed Genes for Small Molecules
Set type: small molecule perturbation
Association: gene-small molecule associations by differential expression of gene following small molecule perturbation
Measurement: gene expression by microarray

Increased expression (99):
HFE, PLEKHA2, APOE, DMXL2, EML2, POU5F1B, MASP1, DLC1, ZFYVE9, TMEFF1, PDE4D, MAFF, ZNF407, GRM8, SYDE1, DES, TMEM63A, DOCK10, ACBD4, SH2D2A, RIMS2, FLNC, PDGFD, REST, BMP10,
PARD6B, BST2, AQP3, SKIL, CNN1, SLC11A1, KCNK5, UGT8, OR12D3, DMRT1, CDH11, ADRA1B, CD3D, PDZK1IP1, SWAP70, PCSK6, LRRFIP1, CERS4, CCT8L2, SLC25A36, WSCD1, CTSF, ZNF286A, ALB, ASPN,
CFHR4, KANSL1L, SCD5, PODNL1, SAFB, ATXN7L3B, RAB33A, ZFHX4, OSBPL10, SCARA3, RPA4, OR2H2, GPR20, ARG1, GAS7, POFUT1, MUC6, TM4SF4, EDA, CLBA1, EXOC7, RAB6A, SNPH, ZFP64, CASP2,
TTC38, APBB2, ZNF154, CFAP410, TNS1, SRGN, RAD52, MAGI2, FGA, CA9, TMEM144, SERHL2, TINAGL1, PEX3, TPMT, MAN1A2, SBNO1, AMPD3, RNF6, ADCK2, DOCK6, POU3F2, PRKCA, C10orf95

Decreased expression (97):
ABCA7, GSAP, DOC2A, GCNT2, TESK2, EPHX2, CXXC4, TNRC6B, LRIG1, SP1, PRDM16, CHRNA9, CDK18, RFXAP, GLS2, HS1BP3, CES3, ITGA3, B3GNT3, SHPK, LAMP3, LRRC23, CLSTN2, ABLIM3, SLC38A12,
KLRG1, RNF208, HOXC4, TFF2, FOXN2, KIF13A, ADTRP, SLC25A23, ELP6, PLCD1, SAYSD1, DSCAM, MAGEF1, GRB7, ACTR8, NT5DC3, ACADSB, PPP2R3B, GABRB2, FANCE, PPT2, GTF2F2, ODAD2, FLT4, METTL25B,
LOXL3, FLJ11710, IGFBP6, CYP1A1, DBF4B, LAMB3, TIGD6, APOLD1, S100A9, H2AC13, KIAA0319L, MYO1E, ZNF76, FAM76A, TAP1, BFSP1, CAPN15, ZBTB40, ZBTB22, HCFC2, MYO1D, C6orf47, USB1, MALL, KREMEN2,
TSNAXIP1, FGD1, POLL, SMYD5, SH3TC1, RAB3IL1, INHA, DDX54, FLJ22184, HOXC10, CILP, TRPC5, SHARPIN, CPA4, NOL10, BRPF1, KLHDC8A, CCDC85C, TOM1, ACTG2, SMARCD3, CDR2L
